Gene list: LJP006 HME1 3H-NVP-TAE684-0.12
Species: Homo sapiens
Database: Enrichr library LINCS L1000 Chem Pert
Set type: genes differentially expressed after treatment with a drug or compound
Resource: https://clue.io/

Up-regulated or higher (61):
- EGR1 (early growth response 1)
- NR1D2 (nuclear receptor subfamily 1 group D member 2)
- HBP1 (HMG-box transcription factor 1)
- S100P (S100 calcium binding protein P)
- STOM (stomatin)
- DEPP1 (DEPP autophagy regulator 1)
- GAS1 (growth arrest specific 1)
- EAPP (E2F associated phosphoprotein)
- CA12 (carbonic anhydrase 12)
- ADAM10 (ADAM metallopeptidase domain 10)
- ABHD4 (abhydrolase domain containing 4, N-acyl phospholipase B)
- ADGRG6 (adhesion G protein-coupled receptor G6)
- NFKBIA (NFKB inhibitor alpha)
- ZMYND8 (zinc finger MYND-type containing 8)
- TSC22D3 (TSC22 domain family member 3)
- MEIS2 (Meis homeobox 2)
- RARRES1 (retinoic acid receptor responder 1)
- TMT1A (thiol methyltransferase 1A)
- LPAR6 (lysophosphatidic acid receptor 6)
- AMIGO2 (adhesion molecule with Ig like domain 2)
- SCNN1A (sodium channel epithelial 1 subunit alpha)
- RNASET2 (ribonuclease T2)
- TGFBR3 (transforming growth factor beta receptor 3)
- ACTG2 (actin gamma 2, smooth muscle)
- MYO5C (myosin VC)
- TLE4 (TLE family member 4, transcriptional corepressor)
- CTDSP2 (CTD small phosphatase 2)
- TENT5A (terminal nucleotidyltransferase 5A)
- FAM13A (family with sequence similarity 13 member A)
- CITED2 (Cbp/p300 interacting transactivator with ED-rich tail 2)
- RGS2 (regulator of G protein signaling 2)
- HNMT (histamine N-methyltransferase)
- TNFAIP6 (TNF alpha induced protein 6)
- LGR4 (leucine rich repeat containing G protein-coupled receptor 4)
- KCTD12 (potassium channel tetramerization domain containing 12)
- ARID5B (AT-rich interaction domain 5B)
- BCL6 (BCL6 transcription repressor)
- PDLIM5 (PDZ and LIM domain 5)
- NNMT (nicotinamide N-methyltransferase)
- MFAP5 (microfibril associated protein 5)
- EFNA1 (ephrin A1)
- KLHL21 (kelch like family member 21)
- CDKN1B (cyclin dependent kinase inhibitor 1B)
- PROM1 (prominin 1)
- KDM3A (lysine demethylase 3A)
- SESN1 (sestrin 1)
- DAPK1 (death associated protein kinase 1)
- ETV1 (ETS variant transcription factor 1)
- GBP2 (guanylate binding protein 2)
- IRS2 (insulin receptor substrate 2)
- ENPP1 (ectonucleotide pyrophosphatase/phosphodiesterase 1)
- ADA (adenosine deaminase)
- CEBPD (CCAAT enhancer binding protein delta)
- MMP7 (matrix metallopeptidase 7)
- STK26 (serine/threonine kinase 26)
- RBPMS (RNA binding protein, mRNA processing factor)
- NFIL3 (nuclear factor, interleukin 3 regulated)
- TNFSF10 (TNF superfamily member 10)
- H2BC8 (H2B clustered histone 8)
- TFPI (tissue factor pathway inhibitor)
- TXNIP (thioredoxin interacting protein)

Down-regulated or lower (31):
ADO, ADRB2, ALCAM, CCND1, CDC25A, CX3CR1, F3, FOSL1, G0S2, GSTA1, HBEGF, HMGCS1, IGFBP2, IL1B, JUN, LEF1, MRPL15, MXRA7, MYC, PDAP1, PDGFA, PI3, PRAME, PRKAR2B, PTGS2,
RRS1, RTN1, SERPINB2, SIRT3, SPP1, STMN2
